Organism: Homo sapiens
Source: Enrichr library Proteomics Drug Atlas 2023
Set type: proteins whose abundance changes after treatment with a compound
Resource: https://www.nature.com/articles/s41587-022-01539-0

Up-regulated or higher (148):
ABCB6, ABCC10, ABHD18, ACTBL2, ALDH3B1, ALPK1, ANKS6, ARAP2, ARHGAP42, ARL4C, ARSB, ASB1, ATG2B, ATP2C2, ATXN1L, AXIN1, B4GALT4, BEND7, BRD10, BTBD3, BTG3, CARD8, CCDC18, CCDC73, CELSR2,
CHRD, DCLRE1B, DEPDC5, DNAH5, DNAH6, DNAJB2, DOP1A, DROSHA, E2F8, ELK1, ERCC6, EVL, FAAH2, FAM133A, FAM76A, FBXL2, FBXO10, FKBP14, FN1, FNIP1, GALNT13, GAS2L1, GPRC5B, HERC3, HEXD,
HRH1, HSPA1L, HYAL2, IQSEC2, KIAA1586, KLHL42, KMT2B, KSR2, LSM10, LTBP1, LYRM2, MANEA, MARCHF7, MBOAT2, MED10, METTL6, MIF, MOCS2, MOSPD3, MSH5, MTRF1, MYORG, N4BP3, NALCN, NDUFC2,
NFE2L2, NR1D2, NTSR1, OSGIN1, PBX3, PCSK9, PFKFB4, PGAM1, PHETA1, PIP4P2, PIP5K1A, PLCD1, PLEKHG1, PMS2, PPIL1, PPP3CC, PRG4, PRICKLE3, PRKRIP1, PROSER3, PRSS23, PXMP4, RAF1, RBM42, RBSN,
RNF135, RNF168, RUNDC1, RUSC2, SAMD12, SASH1, SAXO6, SCARA3, SEC61A1, SERAC1, SH2D5, SLC25A39, SLC49A4, SLC71A2, SMO, SP140, SPRED2, SYN1, TBC1D14, TBP, TCEANC2, TDRD9, TEN1, TESK1, TET3,
TMC6, TMEM39A, TMPO, TNFAIP1, TNFRSF10A, TRIM11, TRIM14, TSEN15, TSPYL2, TTC31, TTLL4, UVRAG, VMA21, WEE1, WTIP, ZCCHC10, ZMYND19, ZNF250, ZNF275, ZNF561, ZNF76, ZNF888, ZSCAN29

Down-regulated or lower (140):
PPP1R11, KLK6, TMEM9B, PGGHG, APLF, MT1X, DHRSX, ZFHX2, NAXE, JPT1, COL14A1, M1AP, MAGEF1, PARP16, MIIP, TNNC2, ZNF646, STARD13, DIABLO, CLIP4, KCTD18, NRP1, CFAP36, C5, GGACT,
TCOF1, PLPP6, FKRP, DCAF12, ST6GALNAC4, RAB11FIP4, PLA2G6, CHCHD4, LPIN2, PIGL, ZNF700, OSCP1, TTC8, DRC4, PDE2A, SLX4, SHFL, CEBPA, IGFBP2, SLC6A17, RMDN2, S100A10, COA5, TIPIN, LRRFIP1,
CDX2, MCFD2, MLXIPL, GRTP1, ZNF337, ABCA13, PIM1, TRMO, DYNLT3, DNAH9, KRT222, TUB, ING2, PER2, ABLIM2, ZNF185, ADAT1, ZNF696, MYT1L, RNF13, HBA1, NDFIP2, RAD51B, DNAH14, CD320,
ANKIB1, VMA12, FUBP1, TIGD5, KLF10, ADGRA3, TMOD1, PPCDC, RPS26, NEU3, MZT2B, CCHCR1, CDON, ITGA7, MISP3, WWOX, MYL6, ZKSCAN2, H3C1, BFAR, ATF6B, COL6A6, ADIRF, NHSL1, PEX26,
SLC15A4, PRXL2A, RAD23B, GCH1, FAM89A, B3GNT2, CSTF2, CEBPZOS, AKNA, VGF, NRBF2, TIMM10, MYL6B, MGA, TMEM65, KMT2E, PWWP2B, ELF4, CKM, RNASEH1, PPIE, CEBPB, EPDR1, TYMP, DOCK11,
DMD, ATP9A, PLEKHN1, DCTN2, CLTA, SGSH, PLEKHB1, CREG1, SGTA, ABHD2, NAV3, CMC1, TAF3, DCLRE1C, EXT1

Gene list: A 438079
